Gene list: Glycyrrhizic acid_Hs 766T
Species: Homo sapiens
Database: Harmonizome dataset Tahoe Therapeutics Tahoe 100M Perturbation Atlas
Description: Glycyrrhizic acid perturbation in Hs 766T cell line (Tahoe Therapeutics)
Set type: drug perturbation
Association: gene-drug perturbation associations by differential expression of gene following drug perturbation
Measurement: gene expression by RNA-seq

Increased expression (100):
MTSS1, FLNB, TRIO, MEF2A, CEMIP, MYOF, ITCH, RAI14, FLNA, RICTOR, SLC5A3, SCD, NAV2, PTK2, NAMPT, NRIP1, HSPG2, ADAMTS16, FNDC3B, PSD3, MYH9, MYO10, GPRC5A, SLC6A6, SLC2A1,
FN1, ZEB1, SLCO4A1, ESYT2, AOPEP, PRELID2, HP1BP3, NUP58, LOXL2, FNIP1, ARRDC3, ARHGAP21, MBNL2, ASAP2, KDM6A, PHLDB2, TGM2, ABI3BP, PLEC, SULF1, COG5, ZMYM2, NRG1, AKAP13, ETS1,
EEF1G, APLP2, DLG1, PODXL, KIAA1217, DDX17, HELZ, PGK1, DYRK1A, DOCK5, NBAS, EEF1A1, KIF16B, LAMA5, NFIA, SRP54, SMAD3, SBF2, DCBLD2, CELSR1, KMT2E, HNRNPU, METTL15, RUNX1, ZFR,
USP12, EXOC4, DOK5, DPM1, CAMK1D, NCOR2, GPCPD1, ANKRD10, ANKIB1, BIRC6, PLEKHA1, PHKB, CBFA2T2, ZNF292, PDLIM1, C4BPB, BHLHE40, PTPN14, ICE1, SUCO, FTH1, LRRC8C, JAG1, LRRFIP2, PARD3

Decreased expression (100):
TIMP3, GAPDH, TMSB10, TPT1, MT2A, B2M, POTEF, S100A10, HLA-B, PTMA, RPS21, RPS8, RPLP2, ZC3HAV1, YWHAB, IFITM3, EGR1, RPS24, RPLP1, RPS6, FTL, RPL11, IFI6, RPS13, RPL37A,
RPS12, IFIT2, LMNA, IFITM1, RIGI, S100A9, RPL37, SH3BGRL3, IFIT3, VCL, LRRFIP1, RPS3, SAMD9, PALM2AKAP2, RPL31, TXNIP, RPL34, RALY, IL1RAPL1, RPL5, PSMA7, RPS25, NDRG1, RPL12, GNAS,
TMSB4X, ZNFX1, S100A11, LDHA, RPL32, PPDPF, EEF1D, S100A6, ENO1, EIF1, RPS19, RPL35A, ACTN4, RPS27A, ISG15, CD55, RPL19, RPL23, RPS4X, LAMC2, NUCKS1, RPLP0, ARL6IP1, RPL26, WARS1,
CLU, RACK1, RPL7A, SLC25A5, MYL12B, IER3, RPS14, RPS5, RPL36A, RPS15, LOC102724023, SP100, RAB7A, IFI27, RPL36, CAP1, CAV1, CALM1, RPS23, RPL9, FOSL1, ID1, INTS6, CLIC4, HSP90AA1
